Organism: Homo sapiens
Source: Harmonizome dataset DeepCoverMOA Drug Mechanisms of Action
Set type: drug perturbation
Association: gene-small molecule associations by differential expression of gene following small molecule perturbation
Measurement: protein expression by mass spectrometry

High expression (100):
- MARCHF7 (membrane associated ring-CH-type finger 7)
- GVINP1 (GTPase, very large interferon inducible pseudogene 1)
- DAAM1 (dishevelled associated activator of morphogenesis 1)
- ADCY10 (adenylate cyclase 10)
- SMIM19 (small integral membrane protein 19)
- KMT5B (lysine methyltransferase 5B)
- CEP57 (centrosomal protein 57)
- RFTN1 (raftlin, lipid raft linker 1)
- SHPRH (SNF2 histone linker PHD RING helicase)
- PLEKHA2 (pleckstrin homology domain containing A2)
- SPEG (striated muscle enriched protein kinase)
- ST6GALNAC4 (ST6 N-acetylgalactosaminide alpha-2,6-sialyltransferase 4)
- NCAM1 (neural cell adhesion molecule 1)
- PTPRU (protein tyrosine phosphatase receptor type U)
- NAV3 (neuron navigator 3)
- AUNIP (aurora kinase A and ninein interacting protein)
- RARA (retinoic acid receptor alpha)
- ATG2A (autophagy related 2A)
- KCNK5 (potassium two pore domain channel subfamily K member 5)
- RUNDC1 (RUN domain containing 1)
- HNRNPU (heterogeneous nuclear ribonucleoprotein U)
- CSNK1G3 (casein kinase 1 gamma 3)
- ZSWIM1 (zinc finger SWIM-type containing 1)
- ZNF496 (zinc finger protein 496)
- TNNC2 (troponin C2, fast skeletal type)
- KATNIP (katanin interacting protein)
- MAFF (MAF bZIP transcription factor F)
- HYLS1 (HYLS1 centriolar and ciliogenesis associated)
- TP73 (tumor protein p73)
- ABCA13 (ATP binding cassette subfamily A member 13)
- ETS2 (ETS proto-oncogene 2, transcription factor)
- CBLC (Cbl proto-oncogene C)
- DEF8 (differentially expressed in FDCP 8 homolog)
- NADK (NAD kinase)
- ZNF124 (zinc finger protein 124)
- ZNF449 (zinc finger protein 449)
- RAD51 (RAD51 recombinase)
- HAPSTR1 (HUWE1 associated protein modifying stress responses)
- CBX7 (chromobox 7)
- HDAC5 (histone deacetylase 5)
- DOHH (deoxyhypusine hydroxylase)
- TFAP4 (transcription factor AP-4)
- FOXM1 (forkhead box M1)
- MAP2K5 (mitogen-activated protein kinase kinase 5)
- DYNC2LI1 (dynein cytoplasmic 2 light intermediate chain 1)
- FEM1A (fem-1 homolog A)
- BAG4 (BAG cochaperone 4)
- ZCCHC14 (zinc finger CCHC-type containing 14)
- SLC38A7 (solute carrier family 38 member 7)
- PIP5K1C (phosphatidylinositol-4-phosphate 5-kinase type 1 gamma)
- SCLT1 (sodium channel and clathrin linker 1)
- LMO4 (LIM domain only 4)
- PTTG1 (PTTG1 regulator of sister chromatid separation, securin)
- PABPC1 (poly(A) binding protein cytoplasmic 1)
- HEXD (hexosaminidase D)
- RNF145 (ring finger protein 145)
- KLHL29 (kelch like family member 29)
- CFAP418 (cilia and flagella associated protein 418)
- TMCO4 (transmembrane and coiled-coil domains 4)
- ACP1 (acid phosphatase 1)
- DIXDC1 (DIX domain containing 1)
- TSPAN4 (tetraspanin 4)
- YBX3 (Y-box binding protein 3)
- MAGEA12 (MAGE family member A12)
- PLK1 (polo like kinase 1)
- RPL37 (ribosomal protein L37)
- SLC1A3 (solute carrier family 1 member 3)
- ARHGAP11A (Rho GTPase activating protein 11A)
- EWSR1 (EWS RNA binding protein 1)
- MAZ (MYC associated zinc finger protein)
- TUBAL3 (tubulin alpha like 3)
- CENPH (centromere protein H)
- SLF2 (SMC5/6 complex localization factor 2)
- PPP1R15B (protein phosphatase 1 regulatory subunit 15B)
- ACAP3 (ArfGAP with coiled-coil, ankyrin repeat and PH domains 3)
- UBE3D (ubiquitin protein ligase E3D)
- ATAD5 (ATPase family AAA domain containing 5)
- FZD7 (frizzled class receptor 7)
- TRMT44 (tRNA methyltransferase 44 homolog)
- PRMT6 (protein arginine methyltransferase 6)
- SATB2 (SATB homeobox 2)
- BUB1B (BUB1 mitotic checkpoint serine/threonine kinase B)
- SEMA3A (semaphorin 3A)
- KAT5 (lysine acetyltransferase 5)
- LMF1 (lipase maturation factor 1)
- DZIP3 (DAZ interacting zinc finger protein 3)
- IFT54 (intraflagellar transport 54)
- FRMPD1 (FERM and PDZ domain containing 1)
- EHF (ETS homologous factor)
- CDCA5 (cell division cycle associated 5)
- PWWP3A (PWWP domain containing 3A, DNA repair factor)
- PRR5 (proline rich 5)
- HAUS7 (HAUS augmin like complex subunit 7)
- PRICKLE3 (prickle planar cell polarity protein 3)
- HSP90AB3P (heat shock protein 90 alpha family class B member 3, pseudogene)
- LDB1 (LIM domain binding 1)
- LSM14B (LSM family member 14B)
- RBL1 (RB transcriptional corepressor like 1)
- ARHGEF39 (Rho guanine nucleotide exchange factor 39)
- GRK3 (G protein-coupled receptor kinase 3)

Low expression (100):
- KIAA0513 (KIAA0513)
- PIGH (phosphatidylinositol glycan anchor biosynthesis class H)
- CRLF1 (cytokine receptor like factor 1)
- METTL26 (methyltransferase like 26)
- GREB1 (growth regulating estrogen receptor binding 1)
- CRCP (CGRP receptor component)
- TM7SF2 (transmembrane 7 superfamily member 2)
- CCNYL1 (cyclin Y like 1)
- MRC2 (mannose receptor C-type 2)
- FTL (ferritin light chain)
- DUSP22 (dual specificity phosphatase 22)
- FBXL2 (F-box and leucine rich repeat protein 2)
- TRPM7 (transient receptor potential cation channel subfamily M member 7)
- KANK3 (KN motif and ankyrin repeat domains 3)
- ZNF37A (zinc finger protein 37A)
- LRP10 (LDL receptor related protein 10)
- UNC5B (unc-5 netrin receptor B)
- ELAC1 (elaC ribonuclease Z 1)
- NENF (neudesin neurotrophic factor)
- HECW1 (HECT, C2 and WW domain containing E3 ubiquitin protein ligase 1)
- LDAF1 (lipid droplet assembly factor 1)
- RPE (ribulose-5-phosphate-3-epimerase)
- SPC24 (SPC24 component of NDC80 kinetochore complex)
- CLCN6 (Cl-/H+ antiporter 6)
- LCP1 (lymphocyte cytosolic protein 1)
- PRR36 (proline rich 36)
- TAF1D (TATA-box binding protein associated factor, RNA polymerase I subunit D)
- SPPL2A (signal peptide peptidase like 2A)
- GRN (granulin precursor)
- FARP2 (FERM, ARH/RhoGEF and pleckstrin domain protein 2)
- QTMAN (queuosine-tRNA mannosyltransferase)
- SLC39A4 (solute carrier family 39 member 4)
- NFATC2 (nuclear factor of activated T cells 2)
- IGSF8 (immunoglobulin superfamily member 8)
- SCAND1 (SCAN domain containing 1)
- ZNF503 (zinc finger protein 503)
- ZNF302 (zinc finger protein 302)
- DHRS4L1 (dehydrogenase/reductase 4 like 1 (pseudogene))
- MARK2 (microtubule affinity regulating kinase 2)
- ATF3 (activating transcription factor 3)
- RAB37 (RAB37, member RAS oncogene family)
- DHRS2 (dehydrogenase/reductase 2)
- CRYBG2 (crystallin beta-gamma domain containing 2)
- CHCHD4 (coiled-coil-helix-coiled-coil-helix domain containing 4)
- LRP6 (LDL receptor related protein 6)
- TIMM10B (translocase of inner mitochondrial membrane 10B)
- C4BPA (complement component 4 binding protein alpha)
- PEMT (phosphatidylethanolamine N-methyltransferase)
- MRNIP (MRN complex interacting protein)
- IFI30 (IFI30 lysosomal thiol reductase)
- GLS (glutaminase)
- DTX2 (deltex E3 ubiquitin ligase 2)
- INHBA (inhibin subunit beta A)
- SHFL (shiftless antiviral inhibitor of ribosomal frameshifting)
- MIMS2 (mitochondrial inner membrane structural 2)
- FBXL14 (F-box and leucine rich repeat protein 14)
- SYNE3 (spectrin repeat containing nuclear envelope family member 3)
- TMEM185B (transmembrane protein 185B)
- RAB8B (RAB8B, member RAS oncogene family)
- STARD4 (StAR related lipid transfer domain containing 4)
- TYK2 (tyrosine kinase 2)
- TIMP2 (TIMP metallopeptidase inhibitor 2)
- GORASP1 (golgi reassembly stacking protein 1)
- FAM53C (family with sequence similarity 53 member C)
- GGACT (gamma-glutamylamine cyclotransferase)
- RUNX2 (RUNX family transcription factor 2)
- FURIN (furin, paired basic amino acid cleaving enzyme)
- PLD1 (phospholipase D1)
- TNFSF9 (TNF superfamily member 9)
- PLEKHM1 (pleckstrin homology and RUN domain containing M1)
- PLIN2 (perilipin 2)
- SNX19 (sorting nexin 19)
- ARHGEF35 (Rho guanine nucleotide exchange factor 35)
- LAMA3 (laminin subunit alpha 3)
- BRD3 (bromodomain containing 3)
- ATP7B (ATPase copper transporting beta)
- APOBEC3F (apolipoprotein B mRNA editing enzyme catalytic subunit 3F)
- CCDC112 (coiled-coil domain containing 112)
- ALPK3 (alpha kinase 3)
- CBR3 (carbonyl reductase 3)
- PDE5A (phosphodiesterase 5A)
- RAPGEF2 (Rap guanine nucleotide exchange factor 2)
- CEP89 (centrosomal protein 89)
- CLTB (clathrin light chain B)
- ASIC1 (acid sensing ion channel subunit 1)
- ERG28 (ergosterol biosynthesis 28 homolog)
- MFHAS1 (multifunctional ROCO family signaling regulator 1)
- PPP1R2B (PPP1R2 family member B)
- CA8 (carbonic anhydrase 8 (inactive))
- DBI (diazepam binding inhibitor, acyl-CoA binding protein)
- OPTN (optineurin)
- PHF13 (PHD finger protein 13)
- SNX15 (sorting nexin 15)
- CAMKMT (calmodulin-lysine N-methyltransferase)
- NKIRAS2 (NFKB inhibitor interacting Ras like 2)
- TDRKH (tudor and KH domain containing)
- SUPT7L (SPT7 like, STAGA complex subunit gamma)
- RNASET2 (ribonuclease T2)
- TMEM59 (transmembrane protein 59)
- ADGRL1 (adhesion G protein-coupled receptor L1)

Set: Gliclazide
Link: https://pubchem.ncbi.nlm.nih.gov/compound/3475
